NAP1L5
Homo sapiens, CM4AI KOLF21J CRISPRi Gene Perturbation Atlas, Harmonizome

Up-regulated genes (187):
ISM2, FAM3D, BMPR1A, TDRD1, OAS3, CCDC13, HEPACAM, TMEM132D, SPACA5, MC2R, PRDM7, C7, GARIN6, PNMA6F, TBXT, MSX2, SPINK14, CLDN14, NICOL1, APOL2, CRX, KLK6, SLC44A3, EDDM3A, CNTN3,
H3-7, WEE2, GSTT4, IRX1, PRSS41, OSGIN1, ZNF804B, RHCG, FAM180B, WNT2B, SLC36A2, APOH, CCDC177, ZNF648, EVI2A, HBZ, PLEK2, CCDC83, ORM2, TMEM271, DUSP13B, MMP20, SIM2, MOS, NCBP2,
GDNF, NUTM2D, AKR7A3, DPEP2NB, CCDC87, ARHGAP36, LRRIQ4, CHIT1, ITPRID1, MILR1, CLEC5A, SCG2, CACNA1S, FAM135B, SPACA1, WDFY2, OR8D4, WFDC9, GTF2A1L, ITIH6, FAM53B, IL31RA, ENPP6, KIF12, ZMYND12,
CIMIP7, WDFY3, INO80B, ZNF503, MKRN2, RAET1G, MSANTD2, ASGR2, ADAM7, CRYAA, PCDHGA5, GZMM, UCP1, SOX8, TBC1D28, OPRK1, LIPJ, EGFL7, S1PR5, PERM1, NKX2-4, CNTN6, RALA, ZNF175, B3GALT2,
CENPI, GSTO2, VAX2, BBS5, SEC14L3, PNLIPRP1, DYNLRB1, CDH17, ZNF492, SEC24D, OR52A5, ACTL10, CSDC2, ENTHD1, AMER3, RMI2, ANTXRL, HES3, GOLGA8M, TMEM17, AMDHD1, MMP10, RASD1, HELT, THRSP,
APOBEC3A, AWAT1, NT5DC1, GPR62, KLHL34, PGA5, UNC45B, CEP295, SOAT2, CBLN3, WFDC13, CHRNB3, F2RL2, PAGE2B, HAL, CHD7, MAPK8IP2, AJM1, RTN4RL1, CLDN34, DHRS2, DBH, MPL, SBSN, LRRC61,
SLC35G2, MSX1, MGST2, GHRH, FANCD2OS, CELF6, CREG1, NHLRC1, GFAP, SH2D6, CARD16, TOMM20L, CTNNBL1, ASCL1, PCDHA7, GATA3, HNF1B, NLRP9, SLC33A1, C9orf152, DMRTC1B, CYP24A1, SIAH3, CDSN, MRGPRE,
PDILT, SNRPB2, SBK3, CHRNA10, AHCYL2, ANKFY1, TMPRSS11A, HTR3C, GET4, GOLGA6L4, UGT2B17, SIGLEC16
